Silenced gene: ITGB4
Species: Homo sapiens
Database: CM4AI KOLF21J CRISPRi Gene Perturbation Atlas, Harmonizome

Up-regulated genes (263):
RHEX, MYBPC3, KCNK3, FOXQ1, MYF5, S100A5, TG, FAM178B, CYP26B1, GATA2, RAB40A, PAG1, TSLP, ARHGAP8, FAM221B, WNT10B, NOTCH2NLB, ACSBG2, PSAPL1, CLDN22, REG4, IARS2, NOD2, HTR1A, PDCD1LG2,
LRRC10B, EPCIP, DUSP6, NFAM1, AIFM3, FGF10, CCDC60, B3GNT8, UBQLNL, KCNA1, CHURC1, ODF2, MS4A6E, MFAP5, ITGAM, CALR3, ITGAV, RIPPLY2, IL6, DUXB, ASB15, ZNF726, EPOP, CACNG2, INSL3,
GUCY1A1, VAX2, PRDM13, CST7, IL1R1, ATF7IP, SIX1, WDR93, CNR2, CCN3, CFAP61, ZNF831, KCNE2, RANBP2, PPP1R3C, CD96, GJB5, ERP27, CLEC18C, ITK, SLC35E1, CA9, LRRC57, SERPINB2, CNGA4,
POU3F2, PRG3, COL9A2, NOG, CSTL1, FAM186A, TBXA2R, CEBPZ, INHBB, XIRP2, PGS1, COL6A5, BTNL2, BTNL9, MIP, LRRN4CL, C7orf57, SLC35E2B, TVP23B, CD180, MUC5B, DMTN, CD200, SLC15A5, GJA4,
GPRC5A, ZNF804A, CHRD, CFAP157, IL1A, EEPD1, ITIH2, MSMP, THUMPD2, GJD2, ARSF, GHDC, CLEC18B, CEACAM20, ZNF318, SLC5A3, SYTL3, PTPN22, INKA2, CASQ2, KCTD13, ODAPH, TTC24, CD3D, SH3TC2,
CTSO, C11orf96, PLIN1, SERPINE3, MYH11, MAP3K12, TBATA, NLGN1, KCTD4, PDCD1, P2RY8, PDZD7, CHRNG, TFEB, NPFF, CRH, TEX48, LRG1, SP140, NPIPB8, ATP6V0D2, TMEM132B, LPIN1, MAGIX, MFAP4,
PPCDC, IRF5, OIT3, TPRX1, CATSPERH, PPP1R27, DRD3, KCNK16, DMBX1, CLCNKA, KLK11, WNT9B, LMNTD2, MBD3L3, THBD, EOMES, SLC9C2, AKAP14, MTHFD1L, CIMIP2C, LRP2BP, TMPRSS7, GGT7, OR52N4, GDNF,
TPTE, LILRB3, APOA5, EEA1, NT5C1A, H3C14, RTL9, GPR85, COX7A1, MYH13, NUTM2B, C9orf152, CHRNA10, RSPH10B, GATA5, CD80, RHOXF2, COL11A2, DES, GSTA1, ADIRF, TUBAL3, SPMIP1, ZSWIM2, LRRC43,
FABP1, CDH4, LANCL3, BFSP2, PCYT2, TSPAN16, ALDH3A1, RRAD, NOTO, CIMAP1D, GNGT1, CFAP119, RCVRN, RNF135, GABRD, ADGRG1, TPCN1, SLC16A13, SERTM1, CAGE1, DSG3, FCER1G, LTB, MAJIN, USP26,
SLC6A13, GSK3A, ZNF441, KHDC1L, SPATA9, LPO, B3GALT2, SLC22A1, SLC35G6, DCAF12L1, LRRC24, ZMYM2, P2RY6, BSND, NYX, NDP, ZNF541, SLC27A4, CNOT2, IRAG2, UROC1, BCL2A1, ZNF385D, TRIM50, ASAH2,
ERVW-1, LHX6, OR51I2, ZC3HAV1, CD163, GGACT, ZNF593OS, YIPF4, NUDT18, HECA, ACSL6, TPCN2, ACVRL1
